GSE94814_1_v_3_reck_mouse
Mus musculus (genes given as human orthologs), Harmonizome dataset RummaGEO Gene Perturbation Signatures

wt subcortex strain mixed age p0 wild type brain vs reck vko subcortex strain mixed age p0 vascular ko flex2/îx94ex1 tie2cre brain (RummaGEO, )

Study: GSE94814
Link: https://rummageo.com/term-search?q=GSE94814
Set type: gene perturbation
Association: gene-gene perturbation associations by differential expression of genes across RNA-seq samples from NCBI GEO
Measurement: gene expression by RNA-seq

Increased expression (266):
ABCB1, ABCD3, ACAP2, ACTG1, ADHFE1, AGMO, AGTRAP, AKAP11, ALG2, AMFR, ANKLE2, ANKRD46, ANXA2, APOB, AREL1, ARMH4, ARRDC3, ATAD5, ATOH7, ATP8B1, AVP, BDH2, BIK, BMPR1B, BRAP,
BRDT, BRIP1, BTG3, C12orf60, C17orf75, C1orf74, C1QC, C1S, CALCRL, CAPN11, CARHSP1, CBR3, CCL28, CCN1, CCT6B, CD101, CD70, CDC14A, CDON, CDRT4, CEP44, CFAP20, CHIC2, CLCC1, CLDN20,
CLEC14A, CLEC4D, CNGA2, CNKSR3, CNN3, COG2, COQ8A, CPNE4, CPVL, CRB2, CRIP1, CROT, CTSL, CYP20A1, CYP7B1, DENND2A, DLK1, DPY19L1, DPY19L4, DPYSL2, DSN1, EGFL7, ELOVL3, EMCN, EMP1,
ENDOD1, ENPP6, ENTPD1, EPHX2, EPN3, ERLEC1, EVA1B, EXOC3L4, EXTL3, FAM117B, FAM162B, FAM221A, FAM76B, FANCI, FAS, FBXL20, FBXL4, FILIP1L, FNDC7, FZD4, GALNT4, GASK1B, GJD3, GLE1, GMPR,
GNA13, GPM6B, GPR39, H1-2, H1-4, H3-3B, HBE1, HBP1, HBS1L, HELB, HMOX1, HPS5, HRCT1, HSPB1, ICAM1, ID1, IFT46, IGFBP7, IKBKG, IQGAP2, ITGA6, ITGB1, ITGB5, JUN, KCNE4,
KCTD20, KDM5B, KIAA0753, KLHDC10, KLHL7, LAMP2, LANCL1, LAYN, LGALS8, LIMD1, LRG1, LRIF1, LRPAP1, LRRC31, LRRC40, MAFB, MAP2K5-DT, MAP3K20, MAP3K7, MAP3K7CL, MAPK1IP1L, MARCHF6, MARCKS, MBIP, MC2R,
MDK, MESD, MGST1, MMP28, MRPL2, MSR1, MTNR1B, NCF1, NEDD9, NHLRC1, NKAP, NLRC5, NR1D2, NR2C2, NSUN3, NSUN6, NT5DC1, NUBPL, NUCKS1, NUDT15, NUDT7, OCRL, OPA1, PAGR1, PAQR8,
PCMTD2, PDE8A, PDLIM5, PECAM1, PEX3, PKHD1, PLAAT3, PLEKHG6, PMAIP1, POLG2, POLR3H, PPP2R3A, PRDX5, PREPL, PRKACB, PRPF40A, PSME4, PURB, RAC2, RAD21, RALGPS2, RASL11B, RFTN1, RHBG, RNF103,
RNF125, RPL3, RPS6KA1, S100A8, S100A9, SACK1A, SCG5, SCP2D1, SERTAD4, SESN1, SF3B1, SLC11A1, SLC25A30, SLC25A53, SLC37A3, SLC39A12, SLC43A3, SLC44A1, SLC49A4, SLC67A1, SLC9A6, SOX17, SPATA7, SPATA9, SPDYA,
SUCO, SUSD5, SVOP, TAB3, TAF9, TAGLN, TCF12, TCIM, TDG, TG, THAP3, TIMP4, TM4SF1, TMCO4, TMEM181, TMEM37, TMEM50A, TMEM54, TMEM59, TMEM86A, TNFRSF1A, TOLLIP, TOR1AIP1, TPP2, TRIB3,
TSPAN14, TSPAN15, TSPO, TTC3, TXNDC16, UROD, USP32, VASH2, VPS4B, WASHC4, WDR88, WIPI1, ZAR1, ZBTB18, ZFP28, ZIC4
